Organism: Homo sapiens
Source: Harmonizome dataset CMAP Signatures of Differentially Expressed Genes for Small Molecules
Set type: small molecule perturbation
Association: gene-small molecule associations by differential expression of gene following small molecule perturbation
Measurement: gene expression by microarray

Increased expression (100):
ABCC6, ABCF2, ACTL8, ADM2, ANP32A, API5, ARHGAP33, ARNT, ASAP3, ASCL1, BAZ2A, BCL2L14, BORCS6, BTRC, CARD9, CEACAM5, CEND1, CFAP70, CLIP4, CORO1B, CPT1A, CRABP1, CSE1L, CYP2A6, CYP2A7,
DCN, DGCR11, DHODH, DLK2, EFCAB14, EFNB3, EMP3, EXTL3, F5, FAM76A, FBLN1, FBXO31, FSCN3, FXR2, GHRHR, GRIN1, GYPB, HERC3, HTR6, IFIT2, IL15RA, ITIH2, KCND3, KCNS1, LBP,
LMTK1, MAP2K5, MPZL2, MR1, MT1G, MTARC1, MUC2, MYL4, NCKIPSD, NDRG2, NR6A1, NUDCD3, OGFOD3, OR7E47P, OVOL1, PADI2, PAK3, PAOX, PBX1, PCTP, PLA2G12A, PPP1R7, PRDM11, PRDX2, PTPN7,
PVR, RAB4B, RAD51D, RPL10, S100A9, SEMA3F, SETD2, SFSWAP, SIGMAR1, SLC15A1, SLC16A3, SLC43A3, SLC66A3, SLC6A4, STAM2, SYT5, TCF7L1, TIAM2, TMEM127, TYR, UBOX5, VPS53, WNT16, ZNF75D, ZNHIT2

Decreased expression (98):
IL7R, CNTFR, SYF2, RNF141, MAP3K2, OSBPL11, ELMO3, COLEC12, NUBPL, ZNF217, TMEM184B, XRCC2, LSM14B, ABCG4, SCML1, PIP5K1C, VRK2, ACVR2B, MEIS3P1, ZFHX2, SNORA21, SPON2, AXIN1, NEMF, PHC1,
ZBED8, CERT1, VPS37B, H4C7, CIC, IFIT3, SLC7A2, ADGRL2, HEATR3, ISYNA1, SCUBE2, MYH7, TMEM39B, SSTR4, OCEL1, TRAC, SEMA3A, COG7, CCP110, CLDN11, POMT2, MATK, CLSTN3, ATP8B1, ZFHX4,
PTPN4, SPTBN5, TMEM176A, GPRASP1, ARR3, SCARA3, PRDM14, REC8, PAN2, QTRT1, TGM5, ARSA, SMS, PWP2, FCHSD2, KCNN1, S1PR4, PKD2L1, ZFP36, RANBP17, BBOF1, KLK8, TMEM242, THOC1, TLR2,
GPA33, MT3, COLEC11, PCDHA9, SIL1, CD8A, VIM, SFMBT1, TRMT2A, TMUB2, KCTD3, REST, DVL1, SMU1, ASPA, PABPC3, GABPA, ABL2, MPPED1, TTI1, OTUD3, SYNPO, KRT85

Gene list: sulfasalazine-204
